Gene list: Bosentan (hydrate)_RKO
Species: Homo sapiens
Database: Harmonizome dataset Tahoe Therapeutics Tahoe 100M Perturbation Atlas
Description: Bosentan (hydrate) perturbation in RKO cell line (Tahoe Therapeutics)
Set type: drug perturbation
Association: gene-drug perturbation associations by differential expression of gene following drug perturbation
Measurement: gene expression by RNA-seq

Increased expression (100):
UBR5, DHX15, ATP13A3, ZFAND3, PTK2, KDM6A, ZNF292, NUP58, USP3, PSME4, FOXJ3, KMT2C, ITGB1, IGF2BP2, RLF, ADAM17, WDR43, NCKAP1, EEF1A1, SBF2, ZEB1, UBA6, BTAF1, USP9X, TRA2A,
CDC73, LRRC8C, NEK7, CDK17, CNOT4, CAMTA1, PICALM, RBM39, NAMPT, ADAM9, PPP2R2A, ABI1, ERO1A, WAC, HIF1A, BIRC6, RBM33, CNOT2, FAR1, HELZ, HNRNPM, MED13L, PUM2, NAA35, ACTR3,
HSP90AB1, CHD1, RAB18, PIAS2, TFG, BBX, PTBP2, YTHDC1, RNF145, UAP1, COG5, HBS1L, ECT2, SPAG9, EWSR1, OGA, CCNL1, ZMYM2, GAPVD1, EPB41L2, PNISR, USP24, KDM3A, ANXA5, RAD23B,
FMNL2, CAPRIN2, NFAT5, RNMT, PALS2, BCLAF1, TSC22D2, SREK1, ARL5B, WDR26, FXR1, KDM2A, PDS5B, RASA2, MEMO1, CPSF6, PPP3R1, KMT2E, MDM2, HERC1, MARCHF6, MTF2, PPP6R3, TPD52, OLA1

Decreased expression (100):
- MT2A (metallothionein 2A)
- RPS6 (ribosomal protein S6)
- ZNF438 (zinc finger protein 438)
- PABPC1 (poly(A) binding protein cytoplasmic 1)
- TPT1 (tumor protein, translationally-controlled 1)
- RPS8 (ribosomal protein S8)
- HDAC9 (histone deacetylase 9)
- RPL35A (ribosomal protein L35a)
- FRMD4A (FERM domain containing 4A)
- ACTG1 (actin gamma 1)
- SEMA3A (semaphorin 3A)
- DLC1 (DLC1 Rho GTPase activating protein)
- RPL7A (ribosomal protein L7a)
- FTL (ferritin light chain)
- RPL12 (ribosomal protein L12)
- FLNB (filamin B)
- GAPDH (glyceraldehyde-3-phosphate dehydrogenase)
- HSP90AA1 (heat shock protein 90 alpha family class A member 1)
- IFI16 (interferon gamma inducible protein 16)
- FRMD6 (FERM domain containing 6)
- RPLP1 (ribosomal protein lateral stalk subunit P1)
- RPS3 (ribosomal protein S3)
- TMSB10 (thymosin beta 10)
- ABL2 (ABL proto-oncogene 2, non-receptor tyrosine kinase)
- RPS12 (ribosomal protein S12)
- ARHGAP22 (Rho GTPase activating protein 22)
- HSP90B1 (heat shock protein 90 beta family member 1)
- RPS19 (ribosomal protein S19)
- RPLP2 (ribosomal protein lateral stalk subunit P2)
- RPL37A (ribosomal protein L37a)
- RPL8 (ribosomal protein L8)
- RPL23 (ribosomal protein L23)
- NAV3 (neuron navigator 3)
- RPL9 (ribosomal protein L9)
- NABP1 (nucleic acid binding protein 1)
- TPM4 (tropomyosin 4)
- PTMA (prothymosin alpha)
- RPL26 (ribosomal protein L26)
- RPL30 (ribosomal protein L30)
- RPL11 (ribosomal protein L11)
- LAMB3 (laminin subunit beta 3)
- MTDH (metadherin)
- HMGA1 (high mobility group AT-hook 1)
- RPL34 (ribosomal protein L34)
- RPS29 (ribosomal protein S29)
- RPL7 (ribosomal protein L7)
- SERPINE1 (serpin family E member 1)
- RPS27A (ribosomal protein S27a)
- RPL35 (ribosomal protein L35)
- RPL31 (ribosomal protein L31)
- RPS13 (ribosomal protein S13)
- HSPD1 (heat shock protein family D (Hsp60) member 1)
- RPL36 (ribosomal protein L36)
- PCNX4 (pecanex 4)
- RPLP0 (ribosomal protein lateral stalk subunit P0)
- HSPA5 (heat shock protein family A (Hsp70) member 5)
- EEF2 (eukaryotic translation elongation factor 2)
- HMGA2 (high mobility group AT-hook 2)
- RPS2 (ribosomal protein S2)
- RRBP1 (ribosome binding protein 1)
- NAP1L1 (nucleosome assembly protein 1 like 1)
- RPL13A (ribosomal protein L13a)
- RPS24 (ribosomal protein S24)
- SSR3 (signal sequence receptor subunit 3)
- SP100 (SP100 nuclear body protein)
- UQCRB (ubiquinol-cytochrome c reductase binding protein)
- RPL19 (ribosomal protein L19)
- RPS17 (ribosomal protein S17)
- EIF4G3 (eukaryotic translation initiation factor 4 gamma 3)
- KPNB1 (karyopherin subunit beta 1)
- RPS25 (ribosomal protein S25)
- RPL38 (ribosomal protein L38)
- EEF1D (eukaryotic translation elongation factor 1 delta)
- RPS21 (ribosomal protein S21)
- S100A9 (S100 calcium binding protein A9)
- SMURF2 (SMAD specific E3 ubiquitin protein ligase 2)
- EFNB2 (ephrin B2)
- RACK1 (receptor for activated C kinase 1)
- GNAS (GNAS complex locus)
- EIF2S2 (eukaryotic translation initiation factor 2 subunit beta)
- RPS20 (ribosomal protein S20)
- RPS10 (ribosomal protein S10)
- RPL5 (ribosomal protein L5)
- MAPKAP1 (MAPK associated protein 1)
- RPL28 (ribosomal protein L28)
- KRR1 (KRR1 small subunit processome component)
- BNC2 (basonuclin zinc finger protein 2)
- EIF1 (eukaryotic translation initiation factor 1)
- TM4SF1 (transmembrane 4 L six family member 1)
- RPS16 (ribosomal protein S16)
- ASPH (aspartate beta-hydroxylase)
- RPS27 (ribosomal protein S27)
- ADAMTS6 (ADAM metallopeptidase with thrombospondin type 1 motif 6)
- RAB7A (RAB7A, member RAS oncogene family)
- MT1X (metallothionein 1X)
- ALCAM (activated leukocyte cell adhesion molecule)
- ZSWIM6 (zinc finger SWIM-type containing 6)
- B2M (beta-2-microglobulin)
- MYL12A (myosin light chain 12A)
- PFN1 (profilin 1)
